Organism: Homo sapiens
Source: Enrichr library LINCS L1000 Chem Pert
Set type: genes differentially expressed after treatment with a drug or compound
Resource: https://clue.io/

Up-regulated or higher (140):
ADCY2, UBE2C, SRGN, SPPL2B, SRC, SERPINB3, FERRY3, REEP4, C2CD5, CFH, ADCYAP1, RNASEH2A, EDA2R, ITGA8, WSB2, PLXDC1, CCDC59, PLS3, C5, GLP2R, SLC5A6, CACNG5, EPS8, RPL31, DCAF10,
SLC30A10, SOS2, PPP1R14B, GPD2, ADAM10, MPC2, THAP11, RREB1, RPA1, ARIH1, CDC14A, BCL2L14, JUN, PLSCR4, GNA11, ERLIN1, CCL25, NQO2, NPC1, AK2, RRP8, RPL18, ARID5A, ASRGL1, GRM5,
RFPL2, PKP3, EZH2, CA4, MAPKBP1, EMC7, ADM, PLP1, CLN5, PLXNA1, PKLR, BAHCC1, HEY1, ANP32A, SLC22A1, ATP8A1, CCL18, CORIN, HSD17B11, DDX23, TCF12, BTBD2, CYP2J2, SIKE1, C1orf35,
AOX1, MVB12B, SLC38A6, RIMS2, NPRL3, NOL7, STXBP2, B9D2, CDH3, C11orf71, EMX1, PRCP, COL8A2, CD40, CEP72, CPA4, FBXL12, CHRNA9, ITGA4, TBC1D1, AP2S1, HDAC6, POLR3F, CDHR1, CYP51A1,
CROCC, SLC14A2, TRIM13, GRID2, PODXL, WNT7A, PHKB, DNAH9, DYNC2LI1, CPED1, CYP2W1, CEP76, DPM2, PPARG, PLSCR2, SLC3A2, DRD2, RBM15B, GTSE1, SLC25A13, SSTR3, ERC2, SNAPC3, NPEPL1, STX1A,
HEMK1, MAIP1, CACNG4, MNAT1, C6orf62, EPOR, ALMS1, SNCA, SLC29A1, CBLL1, SOX11, LARP1, RFX1, GRSF1, ADH5

Down-regulated or lower (41):
- ACSL5 (acyl-CoA synthetase long chain family member 5)
- AGGF1 (angiogenic factor with G-patch and FHA domains 1)
- ALDH9A1 (aldehyde dehydrogenase 9 family member A1)
- ALDOA (aldolase, fructose-bisphosphate A)
- ALOX5 (arachidonate 5-lipoxygenase)
- ANGPT2 (angiopoietin 2)
- ATP8B4 (ATPase phospholipid transporting 8B4 (putative))
- AUP1 (AUP1 lipid droplet regulating VLDL assembly factor)
- BABAM2 (BRISC and BRCA1 A complex member 2)
- BZW1 (basic leucine zipper and W2 domains 1)
- CAPN1 (calpain 1)
- CBFA2T2 (CBFA2/RUNX1 partner transcriptional co-repressor 2)
- CDC16 (cell division cycle 16)
- CDO1 (cysteine dioxygenase type 1)
- CENPC (centromere protein C)
- CLEC1B (C-type lectin domain family 1 member B)
- DDX19A (DEAD-box helicase 19A)
- DRD1 (dopamine receptor D1)
- EED (embryonic ectoderm development)
- EML3 (EMAP like 3)
- ETF1 (eukaryotic translation termination factor 1)
- GYG2 (glycogenin 2)
- HCG4B (HLA complex group 4B)
- HFE (homeostatic iron regulator)
- HROB (homologous recombination factor with OB-fold)
- HSPH1 (heat shock protein family H (Hsp110) member 1)
- IGHM (immunoglobulin heavy constant mu)
- LDAH (lipid droplet associated hydrolase)
- LMX1B (LIM homeobox transcription factor 1 beta)
- MELK (maternal embryonic leucine zipper kinase)
- NR0B1 (nuclear receptor subfamily 0 group B member 1)
- NR0B2 (nuclear receptor subfamily 0 group B member 2)
- NRG1 (neuregulin 1)
- OXCT1 (3-oxoacid CoA-transferase 1)
- PPWD1 (peptidylprolyl isomerase domain and WD repeat containing 1)
- PRPF18 (pre-mRNA processing factor 18)
- SUGCT (succinyl-CoA:glutarate-CoA transferase)
- ZMYM6 (zinc finger MYM-type containing 6)
- ZNF586 (zinc finger protein 586)
- ZNF862 (zinc finger protein 862)
- ZNHIT2 (zinc finger HIT-type containing 2)

Set: CPC006 A549 6H-BRD-K73261812-10.0
